# FAIM2

Organism: Homo sapiens
Source: Harmonizome dataset LINCS L1000 CMAP CRISPR Knockout Consensus Signatures
Set type: gene perturbation
Association: gene-gene associations by differential expression of gene A following perturbation of gene B
Measurement: gene expression by L1000 assay

Fas apoptotic inhibitory molecule 2.  (NCBI Entrez Gene Database, 23017)

Increased expression (250):
S100P, ARPP19, SSBP2, XIC, MAP7, TM4SF1, KLF6, IFI27, ATF3, SLN, SLPI, TPM4, IFIT1, IFI44L, HSPA1A, MVP, MYBPC1, GNAS, EIF2S3, RGCC, MX1, MCL1, THBS1, PEG3, BEX4,
TNNC1, KRT7, NEBL, ABLIM1, TAGLN2, MEN1, FOLR1, SH3BGR, ISG15, CRYAB, TREM1, MB, ANXA3, C5AR1, SMC1A, IFI44, CXCL8, DLK1, GMFG, MSLN, GUSBP3, CEMIP, NPIPB3, CD14, IFIT3,
HACD1, TFRC, PHYH, FN1, IL32, IFI6, DDX21, CDKN1A, PCLAF, HACD3, CHI3L2, CD164, DKK1, YIPF5, MSRB2, FABP7, OAS3, RTN2, TNNT1, CD59, THBS2, ADM, ARPC3, AP1S1, PDZD2,
GOLT1B, EIF5A, RFTN1, OAS2, OPTN, CXCL10, KRT19, RGS10, RELB, LMCD1, DAPK1, SELENOT, SOD2, TIMM17B, TNFAIP3, CCDC6, INHBA, RSL1D1, CA2, CD52, F2RL1, SCGB2A1, ASNS, ZMAT3, TPD52L1,
ETS2, PPP1R15A, PELI1, ARHGEF3, MSR1, IL6ST, ANGPT1, ABCG1, PERP, HMOX1, MYL1, TUBB2B, TNFSF10, ATP6V1G1, NAMPT, LAPTM5, FOSL1, SLC7A11, PLK3, CNIH1, SRPX2, MAFF, GAP43, CTTN, EPCAM,
SAT1, ASS1, SERPINB1, PTBP3, CLIC5, DNAJC6, KLHL41, EGR2, ZNF91, RAB1A, NPM1, MED6, AKIRIN1, SLC2A5, LRRN3, COX5A, RIPK2, ZNF652, ZNF430, LTF, AQP4, DOK5, PMAIP1, TACSTD2, CTSS,
PLIN3, HBD, PHLDA2, NFKBIA, NCF2, IRF7, CKM, HSPD1, TNFRSF12A, MYO1C, POLDIP2, VSIG4, VLDLR, PUDP, CD163, CHMP1B, PIEZO2, BAALC, ELL2, ACP1, BAX, S100A14, COL10A1, DNAJA3, ATP6V0E1,
PMP2, PSAP, TARBP1, RIOK3, FAR2, ZNF665, DKK3, GPRC5A, IFRD1, SCARB2, PHLDA1, REEP1, PNO1, ZIC1, OXTR, RFC2, CALB1, ECM1, MRPS16, COL11A1, TMOD1, REEP5, SCG5, RBM34, CHST15,
FILIP1L, MEOX2, ENSA, SSR3, GLUL, PLSCR1, SLC11A1, CSRP3, RBMS1, PLK2, DDX11, RUNX1, IER5, SLC7A7, VAMP8, ACTN2, CLTB, MYOZ2, NOP10, TRAM1, CYB5R2, SELL, PSMB8, THEMIS2, FXYD3,
MAGT1, ARID4A, CRK, SNAP25, STK10, FLRT3, ACTR2, B3GNT2, PITX1, ISG20, RAB11FIP1, BEX3, EDN1, CLDN10, CD55, B2M, CLDN7, RSL24D1, LYRM2, MYOT, EMP1, KLK6, BCAT1, PDGFC, FLNB

Decreased expression (249):
RPS4Y1, JCHAIN, EIF1AY, KDM5D, OLFM4, CEBPA, TMT1A, TPSAB1, TFF3, SLC6A8, DCXR, FASN, REG3A, FBLN1, POU2AF1, CCL19, SDC1, CHRDL1, FABP1, DDX3Y, TRIB2, RARRES2, MYBL1, CCNF, TBX3,
PTCH1, MDFIC, GNA11, NTS, CD320, ZBTB18, AKR7A2, PDIA4, REG1A, SPON2, TECR, ST6GAL1, ZCCHC24, ADIRF, NKG7, DNASE1L3, MT1X, SRC, IGF1, CPA3, PLPP1, IGFBP5, SFRP1, RERE, SPINK1,
CRYBG1, KANK2, CLCA1, TARDBP, HSD17B4, KRT15, SLC3A1, CD40, RAB20, CST7, SLC38A10, SLC7A8, ADH1B, PLA1A, PLCB3, RNF167, REG1B, LGR5, DEFA5, PCGF2, PLPP3, KIAA0930, ICMT, BCAT2, MPHOSPH9,
DDAH1, SLIT2, HMG20B, RRBP1, SPOCK1, ACADVL, AOC3, KRT20, AGRN, PAN2, ISYNA1, DHRS11, IGFBP4, MUC2, CDC42BPB, CCL21, HCRT, BANK1, ALDH4A1, USP48, FGFR3, RAB38, TMEM106C, CEACAM7, DEGS1,
MT1G, GZMA, CD79A, CLEC10A, CYP3A4, GSTA1, PBX1, UGT2B17, MAT2A, SUB1, KLRB1, GALC, HIP1R, SLC37A4, EFHD2, APOD, CRISPLD2, CFD, CBX7, FBXO11, OLFM1, GUSB, TP63, CD1C, RPA3,
FBXO5, MCAM, SMARCC2, FRZB, GPD1L, HMGB3, CYP1B1, DUOX2, INTS1, XCL1, CD9, APMAP, SELENBP1, NFATC3, CCP110, SPC25, SLC24A3, SF3B3, MYCL, AADAC, ZCCHC14, INSIG1, CTBP2, ZNF580, SAFB,
MIOS, SUOX, CFTR, AKR7A3, RXRA, ENPP2, ACP3, MT1E, HMGB1, KIF14, CDK5RAP3, PARM1, CCR2, HSD11B1, KHK, EPHX2, FAM3C, DEFA6, ACOT7, UAP1, ACKR1, NDC80, ZMIZ2, NME3, DKFZP586I1420,
KLK2, GABBR1, PCF11, ALDOB, TPD52, SI, CES1, CREB3L2, PLAT, UXT, ZBTB7A, CD8A, MZB1, NR5A2, KLRK1, CXCL1, PDE9A, CHN1, DLGAP5, FKBP11, DNMBP, SOX13, SERPINE2, TM7SF2, ADAMDEC1,
GGT5, COL6A2, SEMA3F, TST, MS4A1, NPC1, CALML4, GAA, COL14A1, SUV39H1, TTC38, MICU2, MAOA, ZNF217, GRB14, RARRES1, IGFBP1, ELANE, HLA-DOB, TNC, C4BPA, PID1, PHLDB1, SUPV3L1, KAT2B,
NOTCH3, PTPN4, REX1BD, GZMK, CXCL6, KDM1A, TENT4A, RGS5, SLC30A1, CCL5, NCAPD3, WDTC1, SEMA4C, FAM13A, CDC25B, HLA-DPA1, VRK1, IL7, TOX3, PPP1R10, XK, PAPSS1, KIF23, PMEL

Link: https://ncbi.nlm.nih.gov/gene/23017
